Gene list: CPC013 VCAP 6H-c8273-10.0
Species: Homo sapiens
Database: Enrichr library LINCS L1000 Chem Pert
Set type: genes differentially expressed after treatment with a drug or compound
Resource: https://clue.io/

Up-regulated or higher (31):
- CERS4 (ceramide synthase 4)
- DNASE1L2 (deoxyribonuclease 1 like 2)
- LAMP5 (lysosome associated membrane protein 5)
- ARL4A (ARF like GTPase 4A)
- COPE (coat protein complex I subunit epsilon)
- CHD8 (chromodomain helicase DNA binding protein 8)
- SYK (spleen associated tyrosine kinase)
- ARID5B (AT-rich interaction domain 5B)
- TSC22D3 (TSC22 domain family member 3)
- C2 (complement C2)
- PIGB (phosphatidylinositol glycan anchor biosynthesis class B)
- GULP1 (GULP PTB domain containing engulfment adaptor 1)
- RGS5 (regulator of G protein signaling 5)
- CHRNA4 (cholinergic receptor nicotinic alpha 4 subunit)
- POP4 (POP4 ribonuclease P/MRP subunit)
- CDC25B (cell division cycle 25B)
- STXBP1 (syntaxin binding protein 1)
- DPP3 (dipeptidyl peptidase 3)
- ELAVL2 (ELAV like RNA binding protein 2)
- XBP1 (X-box binding protein 1)
- NFATC4 (nuclear factor of activated T cells 4)
- F11R (F11 receptor)
- SORBS3 (sorbin and SH3 domain containing 3)
- AGXT (alanine--glyoxylate aminotransferase)
- ATXN2L (ataxin 2 like)
- BCLAF1 (BCL2 associated transcription factor 1)
- NOSIP (nitric oxide synthase interacting protein)
- NRG1 (neuregulin 1)
- C6orf62 (chromosome 6 open reading frame 62)
- EDA2R (ectodysplasin A2 receptor)
- ENC1 (ectodermal-neural cortex 1)

Down-regulated or lower (28):
RALBP1, CAMK4, CHRD, TPI1, PNLIPRP2, AP1S2, L1TD1, KCNJ12, ZNHIT2, L1CAM, ZNHIT6, CLTA, AKAP13, AHCY, ZNF783, SHCBP1L, TCP11L1, ZNF787, ABCC8, PSIP1, CPNE6, LOX, SLCO5A1, PTK2B, IGFALS,
ZNF79, ZNHIT3, BICD1
